Oxaprozin_NCI-H460
Homo sapiens, Harmonizome dataset Tahoe Therapeutics Tahoe 100M Perturbation Atlas

Oxaprozin perturbation in NCI-H460 cell line (Tahoe Therapeutics)

Set type: drug perturbation
Association: gene-drug perturbation associations by differential expression of gene following drug perturbation
Measurement: gene expression by RNA-seq

Increased expression (100):
- ADAMTS6 (ADAM metallopeptidase with thrombospondin type 1 motif 6)
- EFNA5 (ephrin A5)
- GDA (guanine deaminase)
- LIMCH1 (LIM and calponin homology domains 1)
- RTN4 (reticulon 4)
- IGF2BP3 (insulin like growth factor 2 mRNA binding protein 3)
- MFF (mitochondrial fission factor)
- GBE1 (1,4-alpha-glucan branching enzyme 1)
- AVL9 (AVL9 cell migration associated)
- NPAS2 (neuronal PAS domain protein 2)
- ESYT2 (extended synaptotagmin 2)
- NEK7 (NIMA related kinase 7)
- PTEN (phosphatase and tensin homolog)
- CARD16 (caspase recruitment domain family member 16)
- ENAH (ENAH actin regulator)
- HERC4 (HECT and RLD domain containing E3 ubiquitin protein ligase 4)
- GPRC5A (G protein-coupled receptor class C group 5 member A)
- TM4SF1 (transmembrane 4 L six family member 1)
- NGLY1 (N-glycanase 1)
- SRGAP1 (SLIT-ROBO Rho GTPase activating protein 1)
- PTPN12 (protein tyrosine phosphatase non-receptor type 12)
- SAMD4A (sterile alpha motif domain containing 4A)
- MAP3K20 (mitogen-activated protein kinase kinase kinase 20)
- USP34 (ubiquitin specific peptidase 34)
- ARHGAP29 (Rho GTPase activating protein 29)
- ANKRD28 (ankyrin repeat domain 28)
- BMERB1 (bMERB domain containing 1)
- DCBLD2 (discoidin, CUB and LCCL domain containing 2)
- THOC2 (THO complex subunit 2)
- PYGL (glycogen phosphorylase L)
- FNIP1 (folliculin interacting protein 1)
- MDM2 (MDM2 proto-oncogene)
- ANKRD17 (ankyrin repeat domain 17)
- ARHGEF28 (Rho guanine nucleotide exchange factor 28)
- CEP170 (centrosomal protein 170)
- GPAT3 (glycerol-3-phosphate acyltransferase 3)
- SKAP2 (src kinase associated phosphoprotein 2)
- STC1 (stanniocalcin 1)
- MSANTD3 (Myb/SANT DNA binding domain containing 3)
- ATP13A3 (ATPase 13A3)
- PRKRIP1 (PRKR interacting protein 1)
- TNFRSF19 (TNF receptor superfamily member 19)
- ITPRID2 (ITPR interacting domain containing 2)
- AGFG1 (ArfGAP with FG repeats 1)
- GSK3B (glycogen synthase kinase 3 beta)
- BIRC6 (baculoviral IAP repeat containing 6)
- CDCP1 (CUB domain containing protein 1)
- SEPTIN10 (septin 10)
- CAMSAP2 (calmodulin regulated spectrin associated protein family member 2)
- NBEAL1 (neurobeachin like 1)
- ARHGAP5 (Rho GTPase activating protein 5)
- FBXL5 (F-box and leucine rich repeat protein 5)
- MCL1 (MCL1 apoptosis regulator, BCL2 family member)
- NIPBL (NIPBL cohesin loading factor)
- ATXN2 (ataxin 2)
- ARID2 (AT-rich interaction domain 2)
- CD109 (CD109 molecule)
- MNAT1 (MNAT1 component of CDK activating kinase)
- NDUFV2 (NADH:ubiquinone oxidoreductase core subunit V2)
- ITGA2 (integrin subunit alpha 2)
- TFPI2 (tissue factor pathway inhibitor 2)
- HSD17B12 (hydroxysteroid 17-beta dehydrogenase 12)
- ZNF292 (zinc finger protein 292)
- MAP2K4 (mitogen-activated protein kinase kinase 4)
- UBXN4 (UBX domain protein 4)
- WDFY2 (WD repeat and FYVE domain containing 2)
- PPFIBP1 (PPFIB scaffold protein 1)
- COL4A6 (collagen type IV alpha 6 chain)
- ITGAV (integrin subunit alpha V)
- CREB1 (cAMP responsive element binding protein 1)
- GOLGA4 (golgin A4)
- STARD4 (StAR related lipid transfer domain containing 4)
- NCEH1 (neutral cholesterol ester hydrolase 1)
- NKTR (natural killer cell triggering receptor)
- KDM7A (lysine demethylase 7A)
- DISP1 (dispatched RND transporter family member 1)
- NMT2 (N-myristoyltransferase 2)
- USP53 (ubiquitin specific peptidase 53)
- CHD1L (chromodomain helicase DNA binding protein 1 like)
- ZNF652 (zinc finger protein 652)
- PHLDA1 (pleckstrin homology like domain family A member 1)
- ACBD6 (acyl-CoA binding domain containing 6)
- MAP4K3 (mitogen-activated protein kinase kinase kinase kinase 3)
- MON2 (MON2 regulator of endosome-to-Golgi trafficking)
- HIBADH (3-hydroxyisobutyrate dehydrogenase)
- ERRFI1 (ERBB receptor feedback inhibitor 1)
- PLCB4 (phospholipase C beta 4)
- RASSF8 (Ras association domain family member 8)
- TPD52 (tumor protein D52)
- ATAD2B (ATPase family AAA domain containing 2B)
- WDR26 (WD repeat domain 26)
- FEZ2 (fasciculation and elongation protein zeta 2)
- PJA2 (praja ring finger ubiquitin ligase 2)
- RUNX1 (RUNX family transcription factor 1)
- ARHGEF12 (Rho guanine nucleotide exchange factor 12)
- ZC3H12C (zinc finger CCCH-type containing 12C)
- CRIM1 (cysteine rich transmembrane BMP regulator 1)
- CD46 (CD46 molecule)
- RLIM (ring finger protein, LIM domain interacting)
- MAP1B (microtubule associated protein 1B)

Decreased expression (100):
PDE4D, CD55, PDE10A, TMSB10, PDE3A, FN1, NALF1, DPP10, COL5A2, RPS6, HSP90B1, GAPDH, PRKN, CDH13, FTL, PM20D1, PTMA, P3H2, RPLP1, SPOCK1, PSD3, HSPA5, HSP90AA1, PLCB1, TPT1,
HSPD1, LSAMP, DST, VIM, RPL35A, CDH11, RPL23, RPL37A, RPS12, RPS19, SMYD3, RPS8, BASP1, RPL19, RPL26, CXCL8, PTPRM, ADGRD1, ZC3HAV1, RPL12, ANTXR1, SLC39A8, PLEKHA5, RPL31, RPS3,
GNAS, KIAA0825, RPS25, ATP2B1, HSP90AB1, RPL9, RPS27A, CADM2, RPS16, VCL, COL8A1, ATP1B3, RPL36, AGTPBP1, RPL37, RPL35, RPLP2, DYNC1H1, RPS4X, RPS29, SMOC1, ADARB2, PALLD, RPS23, S100A10,
S100A6, OASL, RPS27, RPS24, RPS14, RPL38, ASPH, RPL11, PCDH15, NUCKS1, B2M, MYOF, NCKAP5, NAP1L1, PDE7B, RPL34, SLC2A13, RPL5, RPL13A, RGS2, EXT1, MAML3, CTNND2, ANXA1, CACNA2D3
